Gene list: CPC004 PC3 24H-skf 96365 hydrochloride-10.0
Species: Homo sapiens
Database: Enrichr library LINCS L1000 Chem Pert
Set type: genes differentially expressed after treatment with a drug or compound
Resource: https://clue.io/

Up-regulated or higher (51):
- ADA (adenosine deaminase)
- ALOX5AP (arachidonate 5-lipoxygenase activating protein)
- APOA1 (apolipoprotein A1)
- ARHGAP12 (Rho GTPase activating protein 12)
- ATF1 (activating transcription factor 1)
- AZGP1P1 (AZGP1 pseudogene 1)
- BCL7C (BAF chromatin remodeling complex subunit BCL7C)
- BDH2 (3-hydroxybutyrate dehydrogenase 2)
- CBR3 (carbonyl reductase 3)
- CCHCR1 (coiled-coil alpha-helical rod protein 1)
- CCND1 (cyclin D1)
- CCND2 (cyclin D2)
- CEP104 (centrosomal protein 104)
- CNMD (chondromodulin)
- CRYGB (crystallin gamma B)
- DCAF11 (DDB1 and CUL4 associated factor 11)
- DDX31 (DEAD-box helicase 31)
- DNAJB4 (DnaJ heat shock protein family (Hsp40) member B4)
- EI24 (EI24 autophagy associated transmembrane protein)
- EMC7 (ER membrane protein complex subunit 7)
- GJD2 (gap junction protein delta 2)
- GULP1 (GULP PTB domain containing engulfment adaptor 1)
- H2BC4 (H2B clustered histone 4)
- INKA2 (inka box actin regulator 2)
- INO80B (INO80 complex subunit B)
- IQCH (IQ motif containing H)
- ITGA2 (integrin subunit alpha 2)
- ITGB3 (integrin subunit beta 3)
- KCNJ12 (potassium inwardly rectifying channel subfamily J member 12)
- KCNK5 (potassium two pore domain channel subfamily K member 5)
- LAMB4 (laminin subunit beta 4)
- MPZL1 (myelin protein zero like 1)
- MYCBP2 (MYC binding protein 2)
- NPEPL1 (aminopeptidase like 1)
- NQO2 (N-ribosyldihydronicotinamide:quinone dehydrogenase 2)
- NR2F6 (nuclear receptor subfamily 2 group F member 6)
- ODR4 (odr-4 GPCR localization factor homolog)
- P4HA2 (prolyl 4-hydroxylase subunit alpha 2)
- PHKB (phosphorylase kinase regulatory subunit beta)
- PMPCA (peptidase, mitochondrial processing subunit alpha)
- PNLIPRP2 (pancreatic lipase related protein 2 (gene/pseudogene))
- PPP1R14B (protein phosphatase 1 regulatory inhibitor subunit 14B)
- RAD50 (RAD50 double strand break repair protein)
- REEP4 (receptor accessory protein 4)
- SOX11 (SRY-box transcription factor 11)
- ST3GAL6 (ST3 beta-galactoside alpha-2,3-sialyltransferase 6)
- SUB1 (SUB1 regulator of transcription)
- TAF1A (TATA-box binding protein associated factor, RNA polymerase I subunit A)
- TBC1D1 (TBC1 domain family member 1)
- TLR5 (toll like receptor 5)
- TPI1 (triosephosphate isomerase 1)

Down-regulated or lower (25):
- CRLF3 (cytokine receptor like factor 3)
- LSR (lipolysis stimulated lipoprotein receptor)
- ALDH3A2 (aldehyde dehydrogenase 3 family member A2)
- CLINT1 (clathrin interactor 1)
- TM9SF3 (transmembrane 9 superfamily member 3)
- NOP14-AS1 (NOP14 antisense RNA 1)
- CCL8 (C-C motif chemokine ligand 8)
- PAFAH1B3 (platelet activating factor acetylhydrolase 1b catalytic subunit 3)
- TSR3 (TSR3 ribosome maturation factor)
- GPATCH8 (G-patch domain containing 8)
- GNL3L (G protein nucleolar 3 like)
- CALM1 (calmodulin 1)
- CES3 (carboxylesterase 3)
- DR1 (down-regulator of transcription 1)
- OCM2 (oncomodulin 2)
- RUVBL1 (RuvB like AAA ATPase 1)
- AMD1 (adenosylmethionine decarboxylase 1)
- CEP85 (centrosomal protein 85)
- CD24 (CD24 molecule)
- BCL7A (BAF chromatin remodeling complex subunit BCL7A)
- MYL9 (myosin light chain 9)
- BBIP1 (BBSome interacting protein 1)
- BPESC1 (blepharophimosis, epicanthus inversus and ptosis candidate 1)
- DUSP3 (dual specificity phosphatase 3)
- GAPDH (glyceraldehyde-3-phosphate dehydrogenase)
